Organism: Homo sapiens
Source: Enrichr library RNAseq Automatic GEO Signatures Human
Set type: genes differentially expressed between conditions of a GEO RNA-seq study

Up-regulated or higher (250):
ACKR3, AKR1C3, AL513122.1, ALOX5AP, ARF4, ARHGDIB, ARL2BP, ARL6IP5, ARLN, ATF5, BASP1, BDKRB2, BMERB1, C1QTNF3, C1QTNF5, C1QTNF7, C5orf15, CALU, CASP7, CCL14, CCL15-CCL14, CCL21, CCR1, CD163L1, CD1E,
CD200R1, CD207, CD34, CD68, CD70, CD86, CD93, CDK2AP1, CDKN2C, CFI, CH17-431G21.1, CH25H, CHN1, CHRM4, CLDN11, CLIC2, CMKLR1, CNN3, COL14A1, CREBL2, CTC-575D19.1, CTSC, CTSO, CYBB, CYP2U1,
DAB2, DAZAP2, DHX40P1, DIRAS3, DKK2, DPP4, DUSP6, ECM2, ECSCR, EFEMP1, EID1, ELOVL2, EMCN, ENPP2, F10, F13A1, FAP, FASLG, FCER1G, FCGR2A, FCGR2B, FGFBP2, FKBP7, FLI1, FNDC1,
FOLR2, FPR3, FSTL1, FUCA1, FXYD6, GCA, GCNT1, GDF10, GGTA1P, GIMAP1, GIMAP2, GIMAP4, GIMAP6, GIMAP7, GLT8D2, GNG10, GNG11, GNG2, GPR15, GPX8, GSTM3, HHEX, HOXA10, HOXB6, HSPA7,
IFI27, IFI6, IFIT2, IFIT3, IFITM2, IGHG1, IGKC, IGKV1-5, IGKV3-11, IGKV3-20, IGKV4-1, IGLC1, IGLC2, IGLL5, IGLV2-14, IGLV2-23, IGLV3-1, ITM2A, JAM3, JCHAIN, KCNJ8, KCNS3, KCTD21, KDELR3, KL,
LAPTM4A, LCE1D, LCE1E, LEPROT, LEPROTL1, LGMN, LHFPL6, LRRC17, LTC4S, LTF, LUM, LYSMD2, MAGEH1, MAPRE2, MAS1L, MATN4, MEOX2, MFAP5, MGP, MPEG1, MRAP2, MRPL45, MS4A6A, MSRB3, MSX1,
MT-ATP6, MT4, MTATP6P1, MTCO1P40, MTCO3P22, MTND1P23, MTND4P12, MTRNR2L1, MTRNR2L10, MTRNR2L11, MTRNR2L12, MTRNR2L13, MTRNR2L3, MTRNR2L4, MTRNR2L6, MTRNR2L7, MTRNR2L8, MXRA7, MYCT1, NAAA, NIPA2, NLGN4X, NR5A2, NRN1, NT5E,
OAF, OAS2, OSBPL1A, P4HA1, PCDH12, PCDH18, PCOLCE2, PCSK1N, PDGFC, PECAM1, PEDS1-UBE2V1, PJA1, PLPP1, PMP22, POGLUT2, POLR3GL, PPIC, PRDX3, PRTFDC1, PSPHP1, PTTG1IP, RALB, RCAN1, RCBTB2, RECK,
RFK, RGL1, RNF130, RP11-1113L8.6, RP5-1052I5.2, S100A11, S100B, SAR1A, SCARA5, SCPEP1, SCRN1, SDC2, SELENOF, SELENOP, SELENOT, SERPINA5, SERPINI1, SFRP4, SH3BGRL, SIM1, SLC40A1, SLC66A3, SLFN11, SORD2P, SPRR1B,
SRPRA, STON1-GTF2A1L, SVBP, TAFA5, TFF3, TGFBR2, TLR7, TM4SF18, TMEM14C, TMEM230, TMEM35B, TMEM39A, TNF, TNFSF10, TPM4, TRAC, TSPAN7, TXNDC5, UBD, UBTD2, UGDH, VCAN, WNT2, YIPF5, YWHAE

Down-regulated or lower (250):
GOLGA8B, DOCK3, MNMIP1, RBM14-RBM4, NBPF9, DIS3L2, AKAP5, RP11-949J7.8, LRRC37A3, AACS, BMS1P1, AP000769.1, CH507-42P11.8, MDGA2, QTRT1, RP11-536L3.4, UGT1A1, HECTD4, RPS6KA5, PRODH, SPATA31G1, SEC31B, UVSSA, SPMAP2, F8A1,
TRIM73, AC111200.2, ADARB1, SRRM2, RP11-12A20.7, RP11-797H7.1, LIAS, NUTM2D, NDE1, RP11-927P21.7, RALGPS1, FRRS1L, SPATA17, DNAH17, MARK2P8, CLCN2, NPIPB4, TAF3, COL7A1, CCNL2, NRXN3, NSUN5P1, DHCR7, CCDC198, RP11-280O24.3,
SPATC1L, ZNF273, NDUFB4P6, XRRA1, STAG3L5P, PIPSL, BMP2KL, CNKSR3, U2AF1, RPSAP21, PARGP1, RP3-337H4.6, NIM1K, TACC2, GDA, ANKRD11, CDH8, LRRC37A2, CES3, MSTO2P, HSD17B2, UNC80, DPY19L2P2, AMER3, AC010547.9,
NAIP, POLR2A, ABLIM2, RP5-1063M23.3, TSSK4, CSNK1G2P1, AGAP9, AC006509.7, ATG16L2, SLC36A3, FANCC, NPR3, TAF15, RP11-504P24.3, FAM153B, CENATAC, CADPS, RP11-225N10.3, RP11-10O17.1, CA14, NPIPB5, AC007000.10, CYP4F30P, RP11-995C19.2, KANSL1,
PRELID1P3, RBM33, TRIM67, IGHVII-30-43, SNRPA1, GOLGA6L9, CYP2D8P, ARMCX4, MUC5B, ZNF556, RP11-577H5.1, TROAP, NODAL, POLR1A, POLE, LASP1NB, POM121L7P, ENOSF1, STK31, NEURL1, CDR1, FDX1P1, CPN2, MROH3P, SAG,
DZIP1L, PIGL, ARL17B, PEAK3, GUSBP3, AC019109.1, FAM229A, RP11-619A10.1, RP11-288H12.3, GREB1, FCAR, ALOX12P2, ZNG1E, TCF7, STRC, DNAJC22, RP11-496H1.1, CIT, CHRNG, PSTK, SULT1A3, AC074019.2, FAM27E3, LENG8, LIPG,
UPK3B, RP11-419C5.2, EP400, PABPC1L, CSPG4P10, ACOT11, GTF2IP12, RP11-474L11.5, SDHAP1, TMPRSS12, CD160, TVP23C, CNTNAP3, RPS3AP34, RP11-723O4.6, MUC20P1, RP11-687F6.4, NBPF26, CCDC85C, DPP6, CTNNA2, MCF2L, P2RX5-TAX1BP3, PLET1, RP11-98J23.1,
MDM4, RPS6P16, TBC1D29P, PIGG, TRRAP, ACOX3, RP11-667K14.8, AC068533.7, ENGASE, CD164L2, HNRNPA1P54, MYCBPAP, PLXNA3, SUGP2, NPIPA1, CH17-258A22.4, MOK, PLGLB1, PRR27, RP11-206L10.2, LRRC69, CYP3A5, GOLGA8N, NRDE2, GSDMB,
TEX56P, BEGAIN, RP11-286N22.8, RP11-793H13.10, PGM5P2, VIL1, TPCN2, BP-21201H5.1, EEF1A1P25, LY6G5B, RP11-397P13.6, GP5, ABCA13, CEMIP, RP11-124L9.2, RP11-44F14.1, APOBEC2, RP11-159D12.5, PDCD6IPP2, GRM2, SVOP, C12orf76, BTBD18, MICAL2, SMPD4P1,
RP11-345P4.6, PKD1P6, SLC26A5, AC068279.3, FAAP24, RP5-979D14.1, ADCY2, LRP4, SLC25A48, DOC2A, ZNG1F, SREK1, NOS1AP, PAQR6, DCAF4, SMG1P5, SEPTIN7P6, RPL9P32, RAPSN, ZNF83, KCNG4, ESR2, EFCAB3, CARNS1, HERC2P9

Set: Glucocorticoid Induced Signature Skin GSE120783 4
Study: GSE120783
